Organism: Mus musculus
Source: Enrichr library TF Perturbations Followed by Expression
Set type: genes differentially expressed after knockdown, knockout, mutation or overexpression of the named gene
Resource: http://www.ncbi.nlm.nih.gov/geo/

Up-regulated or higher (306):
Abcg2, Abcg5, Abhd17c, Actn4, Akr1a1, Alad, Amn, Anxa13, Anxa2, Anxa4, Aoc1, Ap2m1, Ap2s1, Apoa1, Apoa4, Apob, Apoc3, Aprt, Arpc2, Arrb1, Asah2, Atp5if1, Atp5mk, Atp6ap2, B4galnt2,
Bag1, Baiap2l1, Bsg, C2, Calml4, Casp1, Casp8, Ccl25, Cct5, Cdhr5, Cdipt, Cdkn2b, Ceacam1, Chgb, Chka, Chmp2a, Cideb, CKMT1A, Cldn3, Cldn7, Clint1, Clrn3, Clta, Cltc, Cndp2,
Coa3, Comt, Copz1, Coro2a, Cox4i1, Coxfa4, Crip1, Cst6, Gip, Ctnna1, Ctsc, Ctse, Ctss, Ctsz, Cubn, Cyfip1, Cyp4b1, Cystm1, Dad1, Dazap2, Dcxr, Ddc, Dgkz, Dmbt1, Dnajc7,
Dnpep, Gpt, Dsp, Dstn, Dusp6, Edem3, Eef2, Efhd2, Eif4a2, Eif4h, Eif6, Epcam, Eps8l3, Fam13b, Fcgbp, Fos, Fth1, Gabarap, Gars1, Gdi2, Gkn1, Gkn2, Gpd2, Gsta4, Gsto1,
Gstp1, Guca2a, Guca2b, H1f2, H2az1, H2bc13, H2bc4, Hadh, Heph, Hexa, Hint1, Hkdc1, Hsd17b2, Id1, Idh3b, Idh3g, Ifi35, Ifih1, Ifit1, Ifit3, Ifrd1, Il18, Isg15, Itch, Itpk1,
Jpt1, Jun, Klf4, Klk1, Krt18, Krt19, Krt20, Krt8, Lad1, Lamp1, Lap3, Lct, Ldha, Leap2, Lgals3, Lgals3bp, Lgals4, Lgals9, Lmo7, Lsr, Lypd8, MARC2, Mcfd2, Mep1b, Mical1,
Misp, Mogat2, Mrfap1, Psap, Muc13, Muc3a, Myh14, Myl6, Myo15b, Myo1d, Myo5b, Myo7b, Naca, Ndufa13, Ndufa3, Ndufs1, Ndufs7, Neat1, Nfkbia, Nt5c, Nucb1, Oasl2, Oat, Oaz1, Odc1,
Parp12, Parp14, Parp9, Pde9a, Pepd, Pfn1, Pgd, Pglyrp1, Pigo, Plbd1, Plekhb2, Plin3, Pls1, Pnp, Pnrc1, Polr2k, Pomp, Ppp1r14d, Prap1, Prdx5, Prkcd, Prr13, Psenen, Psmb10, Psmb5,
Psmb6, Psmb7, Psmc3, Ptgr1, Pttg1ip, Pmp22, Pycard, Qdpr, Ran, Reep3, Reg3a, Reg3g, Rhpn2, Rnf103, Zfp36, Rnh1, Rpl13a, Rpl18, Rpl21, Rpl22, Rpl23, Rpl35, Rpl38, Rpl4, Rplp0,
Rpn1, Rps10, Rps11, Rps24, Rps27l, Rps28, Rps3, Rps4x, Rps5, Rps8, Rpsa, Rsrp1, S100a10, S100a11, S100a6, Sar1b, Sat1, Sdcbp2, Sdhb, Sec24c, Selenof, Selenot, Sema4a, Septin5, Sesn1,
Skil, Skp1, Slc16a1, Slc25a3, Slc34a2, Slc35b3, Slc39a4, Slc40a1, Slc44a4, Slc7a9, Smpd2, Smpdl3a, Snrpd2, Snrpe, Snx17, Snx2, Snx3, Soat2, Spint2, Sptssa, St14, Stard10, Stx12, Stx7, Sult1b1,
Syngr2, Taldo1, Tcn2, Tff1, Tff2, Tff3, Tjp3, Tkt, Tm4sf20, Tm4sf5, Tm6sf2, Tmed2, Tmem140, Tmem208, Tmigd1, Tmsb4x, Tob1, Tor1aip2, Tpi1, Trim25, Tuba1b, Tuba4a, Uba52, Uqcrc1, Uqcrc2,
Uqcrh, Vamp8, Vmp1, Xpnpep1, Ywhae, Zg16

Down-regulated or lower (195):
Hadha, Pnliprp2, Egln3, Slc6a8, Slc27a4, Aldh1a1, Fabp1, Susd2, Eif4a1, Acox1, Aco1, Cd74, Acadvl, Cfl1, Hsd17b4, Abhd6, B2m, Cyb5r3, Eif5a, Bpnt1, Rpl7, Fbp1, Rpl13, Rab1a, Rps23,
Reep6, Prdx1, Pank3, Por, Acad11, Tmbim6, Spink4, Pigr, Mdh2, Aqp1, Gapdh, Klf5, Ugt1a10, Etfb, Slc5a1, Ptp4a2, Apoc2, Rps14, Igkj1, Aldh1b1, Rps29, Kdelr2, Mgst1, Idh1, Gstm1,
Creb3l3, Fabp2, Actg1, Slc27a2, Srgn, Cd36, Pck1, Crot, Eci1, Tm9sf2, Ace2, Pdcd4, Glrx, Atp5mc3, Mttp, Rpl28, Tpm2, Cat, Selenop, Aspa, Rnase4, Prr15, Sparcl1, Hsd17b11, Arglu1,
Tagln, Jchain, Rpl27a, Sod1, Maoa, Slc39a1, Fbp2, Rps25, Prxl2a, Gzmb, Atp5mc1, Actb, Reg4, Jund, Cst3, Cdc50b, Gzma, Rpl35a, Sec14l2, Tgfbi, Acaa2, Fahd1, Rps15a, Cela3b, Entpd5,
Cpt2, Ucp2, Rpl23a, Ubd, Eef1b2, Rbm3, Rpl39, Mme, Chchd2, Atp1b1, Casp7, Dnase1, Abcd3, Acsl5, Cdr2, Slc2a5, Acadl, Gsta1, Gpx2, Aldob, Ccl5, Ppia, Ndufv3, Ace, Cd24a,
Enpep, Sephs2, Atp5f1a, Dynll2, Abhd17a, Itln1, Scp2, Defa4, Adtrp, Dgat2, Ephx2, Rab30, Slc25a15, Cd52, Ada, Psme2, Clps, Rab9, Slc25a20, Me1, Dbp, Pdk4, Gdpd3, Aldh3a2, Retsat,
Slc2a2, Aco2, Rgs5, Atp5pf, Hadhb, Rps20, ADH1A, Csrp1, Casp6, Xdh, Sgk1, Nptn, Acot8, Cycs, Slc4a7, Abhd3, Dhrs4, Dbi, Nherf1, Adamdec1, Ptprc, Acy1, Cda, Tle5, Defa5,
Myl9, Lpgat1, Mptx1, Glo1, Kctd12, Actg2, Slc13a2, Fmo5, Treh, Chchd2l2, Arg2, Dcn, Cox5a, Eci2, Myh9, Eef1a1, Rbp2, Calm1, Rpl36a, Got1

Set: PPARA DEFICIENCY MOUSE GSE6864 CREEDSID GENE 659
Study: GSE6864
